Set: BB-86-BE19_0.1uM
Species: Homo sapiens
Database: Harmonizome dataset NIBR DRUG-seq U2OS MoA Box Gene Expression Profiles
Description: Dose=0.1uM, (2s)-1-{[5-(3-Methyl-1h-Indazol-5-Yl)pyridin-3-Yl]oxy}-3-Phenylpropan-2-Amine, Inhibitors of Signal Transduction Pathways;PKB alpha/Akt1 Inhibitors;cAMP-Dependent Protein Kinase (PKA) Inhibitors targeting PRKACA, PRKACB, PRKACG (Novartis, 11314340)
Link: https://pubchem.ncbi.nlm.nih.gov/compound/11314340
Set type: drug perturbation
Association: gene-drug perturbation associations by differential expression of gene following drug perturbation
Measurement: gene expression by RNA-seq

Increased expression (40):
- STOML2 (stomatin like 2)
- RHOG (ras homolog family member G)
- HSPA1A (heat shock protein family A (Hsp70) member 1A)
- KRT81 (keratin 81)
- LBHD1 (LBH domain containing 1)
- NPC2 (NPC intracellular cholesterol transporter 2)
- FES (FES proto-oncogene, tyrosine kinase)
- ENTR1 (endosome associated trafficking regulator 1)
- DDB2 (damage specific DNA binding protein 2)
- CDPF1 (cysteine rich DPF motif domain containing 1)
- AKR1A1 (aldo-keto reductase family 1 member A1)
- SMAD5 (SMAD family member 5)
- SRMS (src-related kinase lacking C-terminal regulatory tyrosine and N-terminal myristylation sites)
- SLC3A2 (solute carrier family 3 member 2)
- EIF4EBP1 (eukaryotic translation initiation factor 4E binding protein 1)
- DTYMK (deoxythymidylate kinase)
- PYCR1 (pyrroline-5-carboxylate reductase 1)
- PEF1 (penta-EF-hand domain containing 1)
- RHBDD2 (rhomboid domain containing 2)
- SERPINE1 (serpin family E member 1)
- MYEOV (myeloma overexpressed)
- CLVS1 (clavesin 1)
- UCP2 (uncoupling protein 2)
- GAS6 (growth arrest specific 6)
- SENP1 (SUMO specific peptidase 1)
- SF1 (splicing factor 1)
- FDXR (ferredoxin reductase)
- MRPS34 (mitochondrial ribosomal protein S34)
- ZDBF2 (zinc finger DBF-type containing 2)
- INTS11 (integrator complex subunit 11)
- CAV1 (caveolin 1)
- MLF2 (myeloid leukemia factor 2)
- MBOAT7 (membrane bound acylglycerophosphatidylinositol O-acyltransferase MBOAT7)
- RPS27L (ribosomal protein S27 like)
- FLOT2 (flotillin 2)
- RUVBL1 (RuvB like AAA ATPase 1)
- PSORS1C1 (psoriasis susceptibility 1 candidate 1)
- ACOT7 (acyl-CoA thioesterase 7)
- OXLD1 (oxidoreductase like domain containing 1)
- PMEPA1 (prostate transmembrane protein, androgen induced 1)

Decreased expression (91):
RPS17, RRM2, CENPN, SAC3D1, DHRS2, PDXK, OAZ1, PITRM1, STARD4, RPL37, CENPM, RPS12, APOBEC3B, AP1M2, MTURN, ZXDB, BANP, ARHGAP19, SYNJ2, FAM177A1, FTL, CREG1, FGF1, MT2A, PHF19,
TSTD1, UQCC2, CIRBP, CHFR, TMEM14B, ATAD2, ITSN1, ARLN, HNRNPDL, SLAIN2, KIF15, VMA21, KIF11, RNASEH2C, C22orf39, STIM1, LDLRAD4, NDUFA3, C15orf40, VPS29, CISD2, FOXN3, PRPF8, RPS29, MAN1C1,
EEF1A1, CRIPT, REEP5, CSRNP2, PTP4A3, OPTN, CD9, UQCRHL, LRRFIP2, HTR1D, RPL30, MASTL, JPT1, SPNS1, TP53INP2, ACBD6, PCLAF, GPN2, SLC25A21, RAB32, RASGRP2, AGO3, EGFLAM, TIMP2, POLE4,
RAB15, SH3D19, PPP1CC, JSRP1, DHRSX, RPS27A, PDHB, EPOR, GSTM4, MAGEA6, GABARAPL1, PMAIP1, NREP, TBC1D5, TRO, ZNF106
